Set: Ixazomib_LS 180
Species: Homo sapiens
Database: Harmonizome dataset Tahoe Therapeutics Tahoe 100M Perturbation Atlas
Description: Ixazomib perturbation in LS 180 cell line (Tahoe Therapeutics)
Set type: drug perturbation
Association: gene-drug perturbation associations by differential expression of gene following drug perturbation
Measurement: gene expression by RNA-seq

Increased expression (100):
SLC12A2, EEF2, SPTBN1, HSP90B1, DSPP, RPS12, PCBP2, AREG, VEGFA, HSPA5, LDHA, LMO7, PPP1R15A, SOX9, RPL13A, KLF5, HSPA8, NEBL, FTH1, EREG, MUC13, LGR4, CANX, EXT1, HIVEP2,
SQSTM1, RPS2, SPTAN1, GOLGB1, EPS8, CEMIP2, TNFRSF21, CALR, RPS3, ATP2B1, GAREM1, CRIM1, PDZD8, HSP90AB1, SUPT5H, LURAP1L, APLP2, LOC102724023, GFPT1, RPSA, MYO5B, OGA, APP, HUWE1, SEL1L,
EEF1G, NCOA7, HDLBP, PCK1, TRIM2, DUSP16, BRD2, DNAJC3, TGFBR3, MLEC, RPL3, MYH9, TSC22D1, NFAT5, POF1B, HYOU1, CCDC47, AFF1, MYO1E, UNC13B, PRELID2, HERPUD1, OASL, CNOT1, CDH17,
ZKSCAN1, SPINT1, SIPA1L2, EEF1A1, TGFBR2, INTS6, JAK1, LOC112694756, USP9X, B2M, ERRFI1, SUCO, XPOT, NFKBIZ, TMSB4X, GDF15, OGT, ATXN1, SF3A1, ARL15, PLK2, RSRP1, DSCAM, PHF3, MARCHF3

Decreased expression (100):
- NPSR1 (neuropeptide S receptor 1)
- TMSB10 (thymosin beta 10)
- PTMA (prothymosin alpha)
- MUC6 (mucin 6, oligomeric mucus/gel-forming (gene/pseudogene))
- MUC5AC (mucin 5AC, oligomeric mucus/gel-forming)
- GREB1L (GREB1 like retinoic acid receptor coactivator)
- NALF1 (NALCN channel auxiliary factor 1)
- FLNB (filamin B)
- S100A6 (S100 calcium binding protein A6)
- RPS6 (ribosomal protein S6)
- GRIN2B (glutamate ionotropic receptor NMDA type subunit 2B)
- TPT1 (tumor protein, translationally-controlled 1)
- ANTXR2 (ANTXR cell adhesion molecule 2)
- GMDS (GDP-mannose 4,6-dehydratase)
- CD55 (CD55 molecule (Cromer blood group))
- ANXA2 (annexin A2)
- ACTG1 (actin gamma 1)
- ALCAM (activated leukocyte cell adhesion molecule)
- KRT8 (keratin 8)
- TNS4 (tensin 4)
- RNF217 (ring finger protein 217)
- ACTN4 (actinin alpha 4)
- BCAT1 (branched chain amino acid transaminase 1)
- PPARG (peroxisome proliferator activated receptor gamma)
- ITGA6 (integrin subunit alpha 6)
- KRT18 (keratin 18)
- CALB1 (calbindin 1)
- POTEF (POTE ankyrin domain family member F)
- AGAP1 (ArfGAP with GTPase domain, ankyrin repeat and PH domain 1)
- FERMT1 (FERM domain containing kindlin 1)
- ONECUT3 (one cut homeobox 3)
- RPLP2 (ribosomal protein lateral stalk subunit P2)
- TFF1 (trefoil factor 1)
- TFF3 (trefoil factor 3)
- TPM4 (tropomyosin 4)
- HMGA1 (high mobility group AT-hook 1)
- MAML2 (mastermind like transcriptional coactivator 2)
- S100A10 (S100 calcium binding protein A10)
- GPHN (gephyrin)
- PITPNC1 (phosphatidylinositol transfer protein cytoplasmic 1)
- S100A9 (S100 calcium binding protein A9)
- SLC35F3 (solute carrier family 35 member F3)
- RPS19 (ribosomal protein S19)
- EHBP1 (EH domain binding protein 1)
- RPS24 (ribosomal protein S24)
- AHNAK (AHNAK nucleoprotein)
- YWHAZ (tyrosine 3-monooxygenase/tryptophan 5-monooxygenase activation protein zeta)
- ITGB4 (integrin subunit beta 4)
- RPL34 (ribosomal protein L34)
- RPS21 (ribosomal protein S21)
- SCD (stearoyl-CoA desaturase)
- RPL35A (ribosomal protein L35a)
- FRMD5 (FERM domain containing 5)
- FOSL1 (FOS like 1, AP-1 transcription factor subunit)
- RPS25 (ribosomal protein S25)
- GCC2 (GRIP and coiled-coil domain containing 2)
- FUT8 (fucosyltransferase 8)
- PFN1 (profilin 1)
- SH3D19 (SH3 domain containing 19)
- LRRFIP1 (LRR binding FLII interacting protein 1)
- GAPDH (glyceraldehyde-3-phosphate dehydrogenase)
- APBB2 (amyloid beta precursor protein binding family B member 2)
- KLK10 (kallikrein related peptidase 10)
- HMGB1 (high mobility group box 1)
- LMNA (lamin A/C)
- ESYT2 (extended synaptotagmin 2)
- HSP90AA1 (heat shock protein 90 alpha family class A member 1)
- PABPC1 (poly(A) binding protein cytoplasmic 1)
- PSD3 (pleckstrin and Sec7 domain containing 3)
- RPL23 (ribosomal protein L23)
- MUC5B (mucin 5B, oligomeric mucus/gel-forming)
- RIN2 (Ras and Rab interactor 2)
- EZR (ezrin)
- CCND1 (cyclin D1)
- SOX4 (SRY-box transcription factor 4)
- H1-0 (H1.0 linker histone)
- SERPINB1 (serpin family B member 1)
- KRT19 (keratin 19)
- SERPINE2 (serpin family E member 2)
- TUBA1B (tubulin alpha 1b)
- MUC17 (mucin 17, cell surface associated)
- DLG1 (discs large MAGUK scaffold protein 1)
- RPL7A (ribosomal protein L7a)
- DIAPH2 (diaphanous related formin 2)
- MSI2 (musashi RNA binding protein 2)
- NFIA (nuclear factor I A)
- PRSS3 (serine protease 3)
- HSPD1 (heat shock protein family D (Hsp60) member 1)
- LIMS1 (LIM zinc finger domain containing 1)
- LSAMP (limbic system associated membrane protein)
- GTF2IRD1 (GTF2I repeat domain containing 1)
- SBF2 (SET binding factor 2)
- EEPD1 (endonuclease/exonuclease/phosphatase family domain containing 1)
- RPL36A (ribosomal protein L36a)
- SLCO1B3 (solute carrier organic anion transporter family member 1B3)
- CBX3 (chromobox 3)
- EIF5B (eukaryotic translation initiation factor 5B)
- PTPRR (protein tyrosine phosphatase receptor type R)
- BCL2L1 (BCL2 like 1)
- SMARCC1 (SWI/SNF related BAF chromatin remodeling complex subunit C1)
